Compound: MS-275
Species: Homo sapiens
Database: DSigDB
Evidence: expression signature from Connectivity Map microarrays

Down in PC3 cells (294):
ABRAXAS2, ABT1, ACTB, AKAP8, AP1S1, AP2B1, APH1A, APP, ARF1, ARFGEF1, ARHGAP11A, ARHGAP19, ARID1A, ARID4A, ATAD2, ATAD2B, ATP6V1A, ATXN7L3B, AURKA, BAX, BCAR3, BCL7A, BMPR2, BRAP, BRD8,
BRIP1, BTN2A1, BUB1, C6orf62, CAPN7, CAPRIN1, CASP3, CCNA2, CCNE2, CCNF, CCNG2, CDC25A, CDC25C, CDC5L, CDC6, CDCA3, CDCA8, CDK12, CDK2, CDK7, CDKN2C, CEBPD, CENPA, CEP104, CEP76,
CHURC1-FNTB, CLINT1, CNOT3, CRBN, CREBBP, CRK, CROCCP2, CSNK2A1, CSTF2T, CTCF, CTSZ, CWF19L1, CYTH2, DCAF15, DCAF7, DCLRE1C, DCTN4, DEPDC1, DFFB, DNAJC2, DOLPP1, DVL3, E2F8, EBP, EIF2S3,
EIF4ENIF1, EIF5A, EMSY, ENO1, EOLA1, EOLA2, EP300, EPRS1, EXOC5, EXOG, EXOSC4, FERRY3, FH, FKBPL, FLAD1, FNTB, FST, GABPA, GABPB1, GBX2, GDI2, GGA3, GNS, GPHN, GPRC5C,
GRPR, HIPK1, HIPK2, HIRA, HMGXB4, HOXA10, ING1, ING2, INHBB, JADE2, KAT5, KAT6B, KAT7, KDM4A, KEAP1, KIF20A, KIF22, KIF2C, KIFC1, KLHDC10, KLHL20, KLHL21, KLHL24, LIN37, LINC00921,
LMNB1, LRP8, MAGOH, MAP3K3, MAP3K7, MAU2, MAX, MCM10, MCM4, MED6, MEPCE, MET, MEX3D, MIR22, MIR22HG, MIR3620, MKI67, MNT, MRPS30, MSH6, NACC2, NCOA1, NCOA6, NEK2, NEMP1,
NFATC3, NGDN, NIPBL, NRIP1, NUP62, NXF1, ORC1, ORC5, PAPOLA, PARP2, PCGF1, PCNT, PEG10, PER2, PEX11B, PFDN6, PHF2, PIAS3, PICALM, PIP5K1A, PLEC, PLK1, POLQ, POLR3F, POM121,
POM121C, PPFIA1, PPM1B, PPM1D, PPP1R8, PPP2R5D, PPP3R1, PPP4R3A, PPP5C, PRP4K, PRPF4, PSEN1, PSENEN, QRICH1, RAB3GAP1, RAB5A, RABEP2, RAD21, RBL2, RBM23, RBM25, RBM3, RBM39, RBM5, RCAN1,
RCC1, RFC3, RIOK3, RPRD2, RRAGC, RRM1, RSBN1, RUFY3, SAP130, SAP30L, SART3, SCNM1, SCO2, SCYL2, SDHC, SETD1B, SETX, SFSWAP, SIM2, SLC25A28, SLC25A38, SLC35D1, SLC35F6, SLC4A1AP, SMG5,
SMG8, SOS1, SPAG5, SPAG9, SRF, SRRM1, SRSF3, SRSF4, SRSF7, STIP1, STK16, STX5, SUOX, SUV39H1, SYNJ1, TACO1, TAF5, TBC1D12, TIMM44, TLK2, TM9SF1, TMED2, TMEM115, TMEM39A, TMPO,
TNFAIP8L2-SCNM1, TNFRSF12A, TOR1A, TRAPPC12, TRMU, TROAP, TRRAP, TSSC4, TTF1, TUG1, UBE2J1, UBE4B, UBTF, UBXN4, USP1, USP10, USP21, UTP20, VAMP3, VASH2, VIPAS39, VPS72, WAC, WASHC2A, WASHC2C,
WDR48, WDR74, WIPI1, XPO7, ZC3H3, ZCCHC8, ZFYVE26, ZFYVE9, ZKSCAN4, ZNF148, ZNF207, ZNF248, ZNF26, ZNF263, ZNF324, ZNF394, ZNF512B, ZNF576, ZNF586

Up in PC3 cells (431):
ABCA1, ABCB9, ABCG1, ABHD6, ABLIM1, ABLIM3, ABTB2, ACKR3, ACOX2, ADAMTS3, ADGRE2, ADGRF5, ADGRG1, ADM, ADRB2, AGR2, AHNAK2, AHR, AKR1B1, AKR1B10, AKR1C1, AKR1C2, AMIGO2, ANGPTL4, ANKRD13C-DT,
ANKRD46, ANXA1, ANXA10, APH1B, APOBEC3B, APOLD1, AQP3, ARC, AREG, ARHGAP26, ARHGAP6, ARHGEF3, ARID5B, ARL14, ARL4A, ARNT2, ATF3, ATP2B1, ATP2C1, ATP8A1, ATXN1, BACH1, BAMBI, BATF3, BCL3,
BCL6, BDNF, BEX1, BIRC3, BMAL1, BMERB1, BMP2, BMP6, BRINP2, BTG3, C1orf105, C1orf116, C3, C3orf52, CBR4, CCDC68, CCL20, CCN1, CCN2, CCN3, CCNA1, CD24, CD44, CD55, CDC42EP2,
CDC42EP3, CDKN1A, CEACAM5, CEBPB, CEMIP, CEMIP2, CEP68, CHD7, CHN2, CHST2, CHST7, CIRBP, CITED2, CLDN1, CLDN4, CLU, CNIH3, COL21A1, COL4A6, CPA4, CPM, CREB3L1, CREB5, CRISPLD2, CRYBG2,
CSGALNACT1, CSGALNACT2, CSNK1E, CTH, CXADR, CXCL1, CXCL5, CXCL6, CXCL8, CXCR4, CYP1A1, CYP1B1, CYP26B1, DAAM1, DAB2, DDIT4, DENND3, DEPP1, DHRS2, DHRS9, DIPK1A, DLX2, DNAJC12, DNAJC6, DNM3,
DNMT3B, DOCK4, DST, DUSP1, DUSP10, DUSP5, DUSP6, DYRK2, EDN1, EDNRA, EFNB2, EGR2, ELF3, ELOVL6, EMP1, ENC1, ENPP1, ENPP2, EPHA3, EPHA4, EPS8, ETS2, F3, FABP4, FAM110B,
FAM131B, FANCL, FGD6, FGF1, FGF13, FGFBP1, FLRT3, FN1, FOSL2, FOXO1, FYB1, FYN, G0S2, GAD1, GADD45A, GALNT12, GATA6, GDF15, GEM, GJA1, GLS, GMPR, GNAI1, GPRC5A, GRAMD1B,
GRB10, GSAP, GUCY1B1, H1-10, H3C10, HBEGF, HEG1, HERPUD1, HES1, HNRNPD, HOXA1, HRH1, HS3ST1, HSPA2, HSPA5, HYAL4, ID4, IER5, IGSF3, IL11, IL12A, IL15, IL18, IL1A, IL1B,
IL1R2, IL1RAP, IL1RN, IL24, IL33, IL33R, IL7, INPP4B, INSIG1, IRS2, ISG20, JAG1, JCAD, JRKL, KCNJ2, KCNS3, KCNV1, KCTD12, KIAA0040, KIF13B, KIF5C, KLF4, KLF7, KLRC1, KLRC2,
KMO, KRT15, KRT20, KRT37, KRT6A, KRT6B, KRT6C, KRT75, KYNU, LAMA4, LAMB3, LAMP3, LCK, LIMA1, LINC00312, LIPG, LMCD1, LOC157562, LOC401317, LPIN1, LPIN2, LUM, MAOA, MAP2, MAP3K7CL,
MAPT, MAST4, MAT2A, MB, MEF2C, MEIS3P1, MERTK, MGP, MLLT3, MMD, MMP1, MMP10, MMP13, MMP16, MMP3, MRPS31P5, MTHFD2L, MTUS1, MYO10, NAV3, NCALD, NEDD4L, NEDD9, NFIL3, NGF,
NMNAT2, NPR3, NR5A2, NT5E, NUP210, OASL, OLFML2A, OPN3, OSBPL3, P3H2, PALLD, PANX1, PARM1, PCDH7, PCDH9, PCLO, PCNX2, PCYOX1L, PDE4B, PDGFC, PDGFRA, PDLIM4, PELI1, PF4, PID1,
PIK3CD, PKIA, PLA2G4A, PLA2G7, PLAC1, PLAC8, PLAGL1, PLD1, PLEKHA8P1, PLIN2, PLK2, PLLP, PLPPR4, PLSCR4, PMAIP1, PMP22, PNMA2, PPL, PRKAR2B, PRKCH, PRPH, PRRG1, PTGER2, PTGER4, PTGES,
PTGS2, PTHLH, PTPRH, PTPRR, RAB31, RAI2, RETREG1, RGCC, RGL1, RGS17, RGS4, RGS7, RHOB, RND3, RNF24, RPH3AL, S100A8, S100A9, SAMD4A, SAMSN1, SAT1, SCEL, SCG5, SCN9A, SDC2,
SELENOP, SEMA5A, SERPINB1, SERPINB2, SERPIND1, SERPINE1, SERPINE2, SERPINI1, SETBP1, SGK1, SH2D2A, SH3GL2, SH3TC2, SIGLEC15, SKIL, SLC24A3, SLC30A1, SLC4A4, SLC4A7, SMOX, SPTLC3, SRPX2, ST3GAL5, ST6GAL1, STAT4,
STC1, STOM, STON1, STYK1, SUN1, SVIL, SYBU, SYNE3, SYNGR3, SYT1, SYT11, TAGLN3, TBPL1, TCP11, TENT5A, TFPI, TGFB2, TGFBI, TGFBR3, TGM2, THBD, THBS1, THSD1, TIAM1, TLE1,
TLE3, TMEM131L, TMEM45A, TMEM47, TMEM63A, TMPRSS11E, TNC, TNFAIP2, TNFAIP3, TNFAIP8, TNFRSF10B, TNFRSF11B, TNFSF15, TNIK, TRAK1, TRIB1, TRIB2, TRIM29, TRIM9, TRPS1, TSC22D1, TSPAN12, TSPAN8, TUBAL3, TUBB2B,
TUFT1, VAV3, VCAN, VGLL3, VPS13D, ZBED2
